Gene list: K562 CYCLOCYTIDINE HCL 1ΜM 24H
Species: Homo sapiens
Database: Enrichr library Sciplex Drug Perturbation Signatures 2025
Set type: genes differentially expressed after treatment with a drug or compound
Resource: https://jaspar.elixir.no/

Up-regulated or higher (497):
AAGAB AAK1 ABCC4 ABHD18 ABHD3 ABHD5 ABI2 ABL1 ACAP2 ACER3 ACSM3 ACSS2 ACVR1 ADAM10 ADAMTS14 ADAMTS3 ADGRV1 AFF4 AGO2 AGPAT3 AGPAT4 AHI1 AIG1 AK1 AKAP11
AKAP9 AMOTL1 ANGPT1 ANK1 ANK3 APLP2 ARHGAP18 ARHGAP24 ARHGAP6 ASCC3 ASF1B ATAD2 ATAD5 ATG7 ATP13A3 ATP1B3 ATP2A3 ATP2B4 ATP6V0A1 ATRX ATXN7L1 BAZ1B BCL2L1 BCL2L13 BCR
BID BLM BMPR2 BRCA1 BRCA2 BRI3BP BRIP1 BRWD3 C1RL CALU CARD11 CASP8AP2 CASS4 CBFB CCNE2 CD58 CDC123 CDC42BPA CDC42BPB CDC45 CDC6 CDCP1 CDH12 CDK5RAP2 CENPK
CENPP CENPU CEP152 CERS6 CFAP161 CFH CHD9 CHST11 CLEC16A CLIC4 CLIP2 CLSPN CLTCL1 CMIP CNOT10 COLGALT2 COP1 CORO2A CPAP CPEB3 CPEB4 CPED1 CPNE8 CPQ CR1L
CREB3L1 CREM CRTC3 CTDSPL CTSB DAG1 DCAKD DDB2 DENND1B DENND4C DENND5A DEPDC4 DEPDC5 DHFR DHRS3 DIAPH3 DLG5 DLK1 DMTF1 DMXL1 DNA2 DNAJB14 DNAJC6 DNM1 DNMT1
DOCK2 DOCK8 DST DTL E2F2 ECE1 EEF2K ELAPOR2 ELOVL7 EMID1 EML4 ENOSF1 ERC1 ERC2 EXO1 EXOC3L2 EXOC4 F8 FAF1 FAM13A FAM184A FAM193A FAM222B FANCA FANCD2
FANCI FANCL FASTKD1 FAXDC2 FBXL13 FBXO28 FBXO42 FBXO9 FCHSD2 FGF13 FIRRM FNDC3B FOXM1 FOXO3 FYB1 GABRE GABRG3 GALNT12 GATAD1 GATAD2A GDA GDPD5 GFOD1 GIPR GLO1
GMPS GOLGA8B GPATCH8 GPC5 GRAP2 GRB2 GRIN2D GTF2IRD1 HAT1 HDAC7 HDLBP HECTD1 HERC1 HERC2 HIP1 HIPK2 HS2ST1 HSPA4 HSPG2 IDH2 IKBIP IL27RA INPP5B INTS4 INTS7
IPO9 IQCB1 IQGAP2 ITGA2B ITGB3BP ITPR1 JAK1 JMJD1C KAT6A KCNK5 KCTD11 KIF13A KLHDC10 KLHL22 KLHL8 KNTC1 KSR1 LAMB1 LAPTM5 LARP4B LATS1 LEPROT LETMD1 LIMD1 LIN54
LMO2 LPAR5 LPGAT1 LRBA LRIG1 LRRFIP2 LTBP1 LYZ MACF1 MAML2 MAN1A1 MANBA MAP1B MAP3K14 MAP3K20 MAP4K3 MAPRE3 MARCHF3 MAST2 MBOAT2 MCAM MCM10 MCM4 MCM8 MDK
MDM2 MEF2C MELK MFGE8 MGST3 MICAL2 MICU1 MITF MLH1 MMS22L MMUT MND1 MPG MSH2 MTHFR MUSK MYBL2 MYL4 MYO19 MYO1D MYO3B N4BP2 N4BP2L2 NAV1 NCALD
NCAPG2 NCOA2 NDUFAF6 NEBL NEDD4L NES NETO2 NFAT5 NFATC3 NFIA NIBAN1 NLRP1 NMNAT1 NMU NONO NR3C1 NSD2 NT5C3A NUDT19 NUP107 NUP43 NUSAP1 OSBPL5 OSBPL6 OXCT1
P4HB PARD3 PARD3B PARP14 PCDH9 PCLAF PCM1 PCMT1 PCSK6 PDE7A PFKFB3 PGPEP1 PHF14 PHKA1 PHLPP1 PI4KA PICALM PIGL PIP4K2A PLAGL1 PLCL1 PLD3 PLEKHA2 PNKD POLA1
POLA2 POLE POLH POM121C PPM1E PPP1R12B PPP1R16B PPP1R9B PPP6R2 PRIM2 PRKACB PRKCB PRKDC PROS1 PSMA5 PSMD1 PSTPIP2 PTH2R PTK2 PTPN11 PTPN7 PTPRJ PTTG1IP R3HDM1 RAB3GAP2
RABGAP1L RAD51B RAP1A RBM47 RELN RERE RESF1 RFC2 RFC4 RFWD3 RFX2 RHCE RHOBTB3 RIPOR3 RNF38 RORA RPL32 RPRD1A RPRD2 RPS6KA3 RRM1 RSRP1 RUFY2 RUNX1 SACK1A
SASH1 SATB2 SCAMP1 SCG3 SDCCAG8 SEC16A SEPTIN6 SETX SFXN5 SH2B3 SHCBP1 SIK2 SLAIN2 SLC20A1 SLC22A23 SLC25A16 SLC25A37 SLC25A42 SLC37A3 SLC39A11 SLC44A5 SMAGP SNAP29 SNX29 SNX4
SNX8 SNX9 SOAT2 SORBS1 SORT1 SPATS2 SPC24 SPC25 SPG7 SPIDR SRGN SRP54 SRPK2 SRSF4 SSH2 SSR2 ST3GAL2 ST3GAL3 ST6GAL1 ST8SIA6 STAG2 STAT3 STIL STK24 STMN1
STON2 STRN SUPT6H SUSD1 SYNJ2 TACC1 TAF15 TANGO2 TBL1X TENM1 TEX15 TFDP2 TFR2 THRB TK1 TLN1 TM9SF3 TMBIM6 TMC6 TMEM116 TMEM156 TMEM164 TOP6BL TOR3A TOX4
TP63 TPM4 TPT1 TRAPPC9 TRIM38 TRIM56 TRRAP TTC28 TTC7A TTLL10 TUBB6 TUSC3 TUT4 UBA6 UBE2H UBE4A UBR1 UBR3 UBR4 UFD1 UNK UTRN VAV1 VCL VIRMA
VMP1 VPS13B VPS13D WARS1 WDR76 WNK1 WSB1 XPC XRN1 YEATS2 YES1 ZBTB4 ZBTB46 ZDHHC14 ZEB2 ZFAND3 ZFPM1 ZMIZ1 ZMYM4 ZNF431 ZNF440 ZNF609

Down-regulated or lower (499):
ABCC5 ABL2 ACACA ACBD6 ACTN4 ADAM17 ADGRB3 AEBP2 AFF1 AGPAT5 AK2 ALDH1A2 ANKIB1 ANKMY2 ANKRD11 ANKRD12 ANKRD17 ANP32A ANP32B ANTXR2 ANXA7 AP1G1 APRT APTX ARHGAP21
ARHGEF7 ARIH1 ARL15 ASH1L ASPH ASPM ATAD2B ATF7IP ATF7IP2 ATP1A4 ATP2A2 ATXN2 AVL9 AZIN1 BACH2 BAZ2A BAZ2B BCAP31 BCAT1 BCLAF1 BCOR BICD1 BICRAL BIRC6 BNIP3L
BPTF BRD2 BRD4 BRWD1 BSG BUB1 CAPNS1 CAPRIN1 CAPZB CCAR1 CCDC138 CCNF CCNI CCT3 CDC14A CDC73 CDCA8 CDK13 CDK8 CDKAL1 CENPC CENPE CENPF CEP350 CEP85
CHCHD3 CHD4 CHML CKAP5 CLASP1 CLIC1 CLOCK CMSS1 CNTNAP2 COG5 COMMD10 CRADD CRKL CS CSDE1 CSE1L CSMD1 CSNK1G2 CSNK2A2 CSPP1 CTBP2 CTNNA1 CTSC CUL5 DARS1
DCHS2 DDX10 DDX56 DENND5B DENR DGCR2 DHX15 DHX9 DIAPH1 DIP2B DKC1 DLG1 DNAJC1 DNAJC11 DNAJC5 DPP9 DYNC1H1 ECPAS EEF1D EGFL7 EIF1 EIF2AK3 EIF2B3 EIF3I EIF3J
EIF3M EIF4E EIF4G1 ELP2 EMC3 ENO1 ERO1A ESRRA ETF1 ETFA ETNK1 FARS2 FBXW11 FDFT1 FER FLNA FNBP4 FOXJ3 FOXK2 FOXP1 FXN G3BP1 GAB2 GALNT2 GALNT5
GAPDH GAPVD1 GATA2 GATAD2B GATD1 GEMIN5 GLUL GNB1 GNPDA1 GON4L GPBP1 GPHN GSE1 GTF2F2 GTF2H1 GTF3C2 GULP1 H1-10 H2AC6 H2BC11 H3-3B H3C4 H4C3 HADHB HBG1
HCFC1 HDAC3 HDAC4 HEATR1 HMBOX1 HMMR HNRNPA2B1 HNRNPC HNRNPD HNRNPR HNRNPU HP1BP3 HSP90AA1 HSP90AB1 HSPA5 HSPD1 IDE IGF2BP3 IGF2R ILF3 IMMP2L IMMT INO80 INSIG1 IPO7
IREB2 ISG20L2 ITFG2 JARID2 JUP KANSL1 KCMF1 KCNH5 KDM2A KDM3B KDM4B KDM5B KDM5C KHSRP KIF14 KIF2A KMT2C KMT2E KRT18 KRT19 KRT8 KRTAP11-1 LARP1 LARS1 LDHA
LDLR LIN28B LMNA LPIN1 LRP12 LRPPRC LRRC8B LUC7L3 LYN LYRM4 MAN1A2 MAP3K2 MAP4 MAPK1 MBD5 MBNL1 MDN1 MECP2 MED13 MED13L MIB1 MINDY2 MLXIP MOB3B MORF4L1
MRPL13 MRPL20 MRPS25 MRTO4 MSI2 MTDH MTMR3 MYDGF NAA50 NCAM2 NCOR2 NDC1 NDUFAF2 NDUFS4 NIPSNAP2 NLN NOL10 NOL9 NOP58 NQO2 NR2C2 NRDC NUCKS1 NUP153 NUP214
OCIAD1 OLA1 OSBPL8 OSBPL9 OXNAD1 PA2G4 PABPC1 PDSS2 PEX14 PGK1 PHIP PIAS2 PIK3C3 PKM PLEKHB2 PMEPA1 POLR1D POU2F1 PPA2 PPIB PPIL2 PPIP5K2 PPM1H PPP1CC PPP2R5A
PPP2R5C PRAME PRDX4 PRELID2 PRKAA1 PRKCA PRKCSH PRKX PRMT3 PRPF38B PRPF40A PRR16 PRRC2C PTBP3 PTEN PTGES3 PTPN2 PUM1 PUM2 PUM3 PUS7 RAB11FIP1 RAB27A RAB40C RAB6A
RABEPK RACK1 RALY RB1CC1 RBM15 RBMX RCC1 REV1 REV3L RFX3 RHAG RHEB RHOA RICTOR RLF RNASE3 RNF149 RNF216 RNF217 ROCK2 RPL10A RPL11 RPL15 RPL18 RPL19
RPL22 RPL23 RPL27A RPL3 RPL31 RPL37A RPL7 RPL7L1 RPLP0 RPLP2 RPS15 RPS19 RPS2 RPS3 RPS5 RPS6KC1 RPS8 RPSA RUVBL2 SAMD4B SAMSN1 SAPCD2 SCAF4 SCAI SCAMP2
SCAP SCFD2 SCN9A SEC31A SENP6 SERBP1 SERP1 SETD5 SFPQ SH3BGRL3 SHLD2 SHPRH SLC13A3 SLC1A5 SLC25A13 SLC25A36 SLC25A43 SLC2A3 SLC6A6 SLC6A8 SLTM SMARCA4 SMARCC1 SMYD3 SND1
SNRNP70 SON SORCS1 SOS1 SPOP SPRED1 SPTBN1 SRMS SRRM1 SRRM2 STAT5A STAT5B STIP1 STXBP5 SUMF1 SUPT3H SYMPK SZRD1 TAF1D TAF2 TAF4 TAF4B TANGO6 TASP1 TBC1D5
TBCD TBCE TBL1XR1 TCF7L2 TFRC TIAM2 TIMP1 TMCC1 TMED3 TMEM131 TMEM230 TMEM267 TNIK TNPO2 TNRC18 TNRC6A TNRC6B TOP1 TOP2A TPI1 TPST2 TRA2B TRAK1 TRAP1 TRIM24
TSC22D2 TSEN2 TUBA1C TULP4 TXNIP U2SURP UBAP2L UBB UBE2E3 UBE2K UBE2L3 UBE3A UBE3C UBE3D UBN2 UCK2 URB1 USP3 USP32 USP34 USP47 USP6NL USP9X UTP20 VARS1
VPS51 VTI1A VWA8 WDPCP WRN XKR3 XPO1 XPO4 XXYLT1 XYLB YIF1B YTHDF2 ZBTB35 ZC3H13 ZCCHC10 ZCCHC7 ZFC3H1 ZFPM2 ZFYVE9 ZMYND8 ZNF106 ZNF124 ZNF207 ZNF292
